Compound: chlorpropamide
Species: Homo sapiens
Database: DSigDB
Evidence: expression signature from Connectivity Map microarrays

Down in HL60 cells (2):
- WSB1 (WD repeat and SOCS box containing 1)
- FUS (FUS DNA/RNA binding protein)

Up in HL60 cells (1):
- PPP3R1 (protein phosphatase 3 regulatory subunit B, alpha)

Down in MCF7 cells (13):
TCF3, PICALM, NUCKS1, H3-3A, RPS11, LINC00273, EEF1D, RPL27A, HSPA4, RPS10, RPLP2, RPL38, RPL14

Up in MCF7 cells (1):
- IFI6 (interferon alpha inducible protein 6)
